Organism: Homo sapiens
Source: Harmonizome dataset CMAP Signatures of Differentially Expressed Genes for Small Molecules
Set type: small molecule perturbation
Association: gene-small molecule associations by differential expression of gene following small molecule perturbation
Measurement: gene expression by microarray

Increased expression (100):
RAB11B, TNKS2, GPR137, UBOX5, ITPR1, STYK1, SAYSD1, PVT1, SSBP1, SRD5A3, FLOT1, BCL2L10, FNDC3A, RBMS2, CYP1A2, KLF4, AKAP10, MARK4, ZBTB43, LMNA, IL11, MRTFA, GNL3L, SERHL2, LPIN1,
RBM19, PHTF2, ZNF862, HIPK2, LSP1, TMEM209, SSX2IP, VIPR2, SETDB1, CYP2R1, WDFY3, SPTAN1, AJAP1, RPL7, CSRP2, NFAT5, ASAP1-IT1, LAMA4, FH, PSD4, SUGP1, FBXO31, RANBP3, GPATCH4, ZNF324,
ALMS1, PARD6B, CA5BP1, NKX3-2, MST1, METTL5, RRP8, RAD23B, PLK4, VPS9D1, PRRG2, MET, RAB28, PIP5K1A, BCL2, CGREF1, MCOLN3, FUT4, RAD52, TMT1A, BAG4, ICOSLG, STAT5B, MYO1F, PRR4,
KIF5C, OSBPL1A, PPP2R3A, CDK19, CDC25C, COMMD4, VPS33A, TAP2, SCUBE2, PCGF2, TRIM2, SCHIP1, HK2, RASAL2, TSPAN9, WFDC2, CDON, DPH5, KCNG1, RRAGD, DDR1-DT, ARF6, LONP2, PML, APBB2

Decreased expression (99):
ACVR2B ARRB2 ATG9A BCL9 BRPF1 C14orf132 CCDC9 CDK20 CDT1 CEP97 CHKB CIC CNN2 CSTA CTDNEP1 CYP27B1 DAAM1 DCP1A DHRS3 DHX35 EFNA3 EHD4 ERCC4 FHOD1 FLJ22184
FLT4 FOXRED2 FSTL3 GATB GBP2 GNA12 HPSE HSD17B1 HYAL2 IDI2-AS1 IFI35 IL4R INPP5K IP6K1 JUNB KIAA0894 KLHL36 LAMB3 LGALS3BP LRRC20 LYPD3 LZTS3 MAFG MAP1S MAST3
MC1R METTL2B MFAP2 MITF MTMR12 NDE1 NEK11 NIPAL2 NOD1 NPFFR1 NVL PIN1 PKN1 PMCH POLD1 POTEKP PSKH1 PSTPIP2 PTPN9 PTPRU QSER1 RAB33B RAD54L RGS19 RPAP1
RPS6KA4 RTL10 SLC26A6 SMPD2 STAG3L1 STEEP1 TGFB3 THRAP3 TMEM62 TPCN1 TPRA1 TRIM62 TRPM4 TUT1 UBE2W UBTF UBXN6 VPS39 WDR4 WDR91 ZCWPW1 ZNF205 ZNF696 ZNF787

Gene set: benzonatate-1679
